# Huperzine A

Organism: Homo sapiens
Source: Harmonizome dataset DeepCoverMOA Drug Mechanisms of Action
Set type: drug perturbation
Association: gene-small molecule associations by differential expression of gene following small molecule perturbation
Measurement: protein expression by mass spectrometry

A sesquiterpene alkaloid isolated from a club moss Huperzia serrata that has been shown to exhibit neuroprotective activity. (Chemical Entities of Biological Interest Ontology, CHEBI_78330)

High expression (100):
- PIP (prolactin induced protein)
- WASHC2C (WASH complex subunit 2C)
- STARD7 (StAR related lipid transfer domain containing 7)
- HDAC7 (histone deacetylase 7)
- TXN2 (thioredoxin 2)
- PXDN (peroxidasin)
- PHF1 (PHD finger protein 1)
- MYH7 (myosin heavy chain 7)
- TCF7 (transcription factor 7)
- TEPSIN (TEPSIN adaptor related protein complex 4 accessory protein)
- SLC26A2 (solute carrier family 26 member 2)
- GATD1 (glutamine amidotransferase class 1 domain containing 1)
- TINF2 (TERF1 interacting nuclear factor 2)
- TM7SF2 (transmembrane 7 superfamily member 2)
- TGFBRAP1 (transforming growth factor beta receptor associated protein 1)
- TEAD1 (TEA domain transcription factor 1)
- TP53 (tumor protein p53)
- FGD1 (FYVE, RhoGEF and PH domain containing 1)
- CRAMP1 (cramped chromatin regulator 1)
- ARG2 (arginase 2)
- TAF1D (TATA-box binding protein associated factor, RNA polymerase I subunit D)
- FBXO17 (F-box protein 17)
- MAGEA12 (MAGE family member A12)
- USP19 (ubiquitin specific peptidase 19)
- ZNF280B (zinc finger protein 280B)
- ZNF518B (zinc finger protein 518B)
- CDKN3 (cyclin dependent kinase inhibitor 3)
- MEF2A (myocyte enhancer factor 2A)
- CD320 (CD320 molecule)
- TFAP2C (transcription factor AP-2 gamma)
- SEMA6B (semaphorin 6B)
- ING2 (inhibitor of growth family member 2)
- TCEA2 (transcription elongation factor A2)
- BRK1 (BRICK1 subunit of SCAR/WAVE actin nucleating complex)
- PSRC1 (proline and serine rich coiled-coil 1)
- ANKRD54 (ankyrin repeat domain 54)
- ZZZ3 (zinc finger ZZ-type containing 3)
- NRBF2 (nuclear receptor binding factor 2)
- B3GLCT (beta 3-glucosyltransferase)
- DIXDC1 (DIX domain containing 1)
- SIVA1 (SIVA1 apoptosis inducing factor)
- TUBB4A (tubulin beta 4A class IVa)
- CCAR2 (cell cycle and apoptosis regulator 2)
- PIMREG (PICALM interacting mitotic regulator)
- SYN2 (synapsin II)
- DNAH12 (dynein axonemal heavy chain 12)
- SNX11 (sorting nexin 11)
- ZNF395 (zinc finger protein 395)
- PRX (periaxin)
- TMCO4 (transmembrane and coiled-coil domains 4)
- ZNF776 (zinc finger protein 776)
- NHEJ1 (non-homologous end joining factor 1)
- XPA (XPA, DNA damage recognition and repair factor)
- DUOX1 (dual oxidase 1)
- RFX2 (regulatory factor X2)
- MXRA7 (matrix remodeling associated 7)
- MAD2L2 (mitotic arrest deficient 2 like 2)
- PIAS1 (protein inhibitor of activated STAT 1)
- FAM133A (family with sequence similarity 133 member A)
- MCM8 (minichromosome maintenance 8 homologous recombination repair factor)
- ATF1 (activating transcription factor 1)
- GATA6 (GATA binding protein 6)
- CCHCR1 (coiled-coil alpha-helical rod protein 1)
- RAD54L (RAD54 like)
- SLC1A1 (solute carrier family 1 member 1)
- POLR1D (RNA polymerase I and III subunit D)
- DNAH1 (dynein axonemal heavy chain 1)
- KLHL20 (kelch like family member 20)
- ZNF777 (zinc finger protein 777)
- ADAT2 (adenosine deaminase tRNA specific 2)
- CALM2 (calmodulin 2)
- CDC6 (cell division cycle 6)
- GMNN (geminin DNA replication inhibitor)
- DCAF12 (DDB1 and CUL4 associated factor 12)
- RPE (ribulose-5-phosphate-3-epimerase)
- PECR (peroxisomal trans-2-enoyl-CoA reductase)
- POF1B (POF1B actin binding protein)
- TSTD2 (thiosulfate sulfurtransferase like domain containing 2)
- STMN3 (stathmin 3)
- HNRNPU (heterogeneous nuclear ribonucleoprotein U)
- ZNF561 (zinc finger protein 561)
- GCSH (glycine cleavage system protein H)
- RPLP2 (ribosomal protein lateral stalk subunit P2)
- MATR3 (matrin 3)
- BRD8 (bromodomain containing 8)
- TMCO6 (transmembrane and coiled-coil domains 6)
- SPATA2 (spermatogenesis associated 2)
- EWSR1 (EWS RNA binding protein 1)
- ATF6B (activating transcription factor 6 beta)
- MARCHF7 (membrane associated ring-CH-type finger 7)
- SRD5A3 (steroid 5 alpha-reductase 3)
- CHMP4C (charged multivesicular body protein 4C)
- MCL1 (MCL1 apoptosis regulator, BCL2 family member)
- GSDME (gasdermin E)
- HPSE (heparanase)
- FERRY3 (FERRY endosomal RAB5 effector complex subunit 3)
- SPOP (speckle type BTB/POZ protein)
- ANKEF1 (ankyrin repeat and EF-hand domain containing 1)
- SUFU (SUFU negative regulator of hedgehog signaling)
- NIPA1 (NIPA magnesium transporter 1)

Low expression (100):
TYRO3 MCTP2 DNPH1 FRS2 SERPINE1 TTC31 SPPL2B FGFBP1 TIAM2 CASP9 CES3 ACTN4 SERINC1 ZNF771 RAP1GAP2 TTC17 UPRT TSPAN9 CYBA RNF13 PABPN1 CDS2 CDKN1A KIF3C RGS12
GJC1 VMA12 CNST FGFR1 SERPINI1 GDF15 TTN ZMYM6 AGPAT4 TAF1L MKRN1 TBC1D22B ASAP3 ADPRH PANK3 NOL3 DALRD3 FCHO1 SLC7A2 PPIL2 FBXW4 KIAA0319L HSP90AA4P EMB TMTC2
TECPR1 NQO1 SLC25A52 OPA3 UXT TACSTD2 RUSC2 UBL7 SPATA20 RUNDC1 HRH1 CLN8 KCTD6 OTULINL EPHB2 SCAP ATP7A VAPA CUX1 PGPEP1 CEP63 USP30 PLPP3 HMGN4 PTGES
VAMP4 ZFYVE28 RPP25 SDF2 KLC1 ALS2CL SLC31A1 TP53I11 NDRG1 CCNQ MFSD6 MCM9 PLEC POLR2M VPS37A EPDR1 LTAP1 FBXL4 ENO1 CDK11A FABP6 HM13 CREG1 KLHL2 GPD1

Link: https://pubchem.ncbi.nlm.nih.gov/compound/449069
